# Demeclocycline_NCI-H1792

Organism: Homo sapiens
Source: Harmonizome dataset Tahoe Therapeutics Tahoe 100M Perturbation Atlas
Set type: drug perturbation
Association: gene-drug perturbation associations by differential expression of gene following drug perturbation
Measurement: gene expression by RNA-seq

Demeclocycline perturbation in NCI-H1792 cell line (Tahoe Therapeutics)

Increased expression (100):
SMAD3, SIPA1L1, HIVEP2, ABTB2, SOD2, MAGI2, ABL2, INTS6, HIPK2, ZSWIM6, EXT1, RAD51B, MYC, CD55, AKAP12, LHFPL2, NAV2, EFNA5, CD44, PRELID2, NTN4, ZNF638, TRIO, FNDC3B, PPFIBP1,
LAMC1, MAP4K4, IMMP2L, ATP2B1, PALM2AKAP2, PCBP2, NEDD4L, HMGA2, ASPH, AHNAK, GAREM1, GFPT2, TGM2, EPS8, TBC1D8, PLOD2, LOXL2, MAML2, MYO10, ALCAM, RFFL, CCSER1, CRIM1, ZC3H12C, PDLIM5,
PARP14, AADAC, FAM20C, DOCK4, KSR1, RHCG, HNRNPA1, IL1R1, MIPOL1, ANKRD36, KYNU, GALNT1, APLP2, MAML3, ZEB1, GPHN, WWOX, SEPTIN9, TBC1D5, WLS, ANO6, HNRNPA2B1, DCBLD2, SP100, BACE2,
LRP1B, SHB, DST, UTRN, DHRS3, ZBTB38, DYNC1H1, MYH9, FKBP5, KCNMA1, SAMD4A, ERRFI1, MBNL1, SMYD3, GLS2, HSP90AA1, SLIT2, PHF14, SLC7A2, EEF1A1, CEP250, LRPPRC, NFATC2, ELL2, ZC3HAV1

Decreased expression (100):
- TMSB10 (thymosin beta 10)
- GAPDH (glyceraldehyde-3-phosphate dehydrogenase)
- VIM (vimentin)
- IGFBP3 (insulin like growth factor binding protein 3)
- FTL (ferritin light chain)
- PDE4D (phosphodiesterase 4D)
- FN1 (fibronectin 1)
- TFPI2 (tissue factor pathway inhibitor 2)
- S100A6 (S100 calcium binding protein A6)
- PTPN12 (protein tyrosine phosphatase non-receptor type 12)
- ITPR1 (inositol 1,4,5-trisphosphate receptor type 1)
- OSMR (oncostatin M receptor)
- APBB2 (amyloid beta precursor protein binding family B member 2)
- TIMP1 (TIMP metallopeptidase inhibitor 1)
- NAMPT (nicotinamide phosphoribosyltransferase)
- PTMA (prothymosin alpha)
- STC1 (stanniocalcin 1)
- ZMYND8 (zinc finger MYND-type containing 8)
- SDK1 (sidekick cell adhesion molecule 1)
- CXCL8 (C-X-C motif chemokine ligand 8)
- P4HB (prolyl 4-hydroxylase subunit beta)
- PSD3 (pleckstrin and Sec7 domain containing 3)
- LRRFIP1 (LRR binding FLII interacting protein 1)
- SERPINE1 (serpin family E member 1)
- GLCCI1 (glucocorticoid induced 1)
- MEF2A (myocyte enhancer factor 2A)
- RBPJ (recombination signal binding protein for immunoglobulin kappa J region)
- NPC1 (NPC intracellular cholesterol transporter 1)
- NDRG1 (N-myc downstream regulated 1)
- RPS19 (ribosomal protein S19)
- B2M (beta-2-microglobulin)
- ZFP36L1 (ZFP36 like 1 zinc finger CCCH-type)
- GOLGA4 (golgin A4)
- NRP1 (neuropilin 1)
- DPYD (dihydropyrimidine dehydrogenase)
- RPL35A (ribosomal protein L35a)
- SERPINE2 (serpin family E member 2)
- POTEF (POTE ankyrin domain family member F)
- ARHGAP5 (Rho GTPase activating protein 5)
- ENO2 (enolase 2)
- MTSS1 (MTSS I-BAR domain containing 1)
- LOX (lysyl oxidase)
- RPS21 (ribosomal protein S21)
- HMGA1 (high mobility group AT-hook 1)
- ADAMTS6 (ADAM metallopeptidase with thrombospondin type 1 motif 6)
- EGR1 (early growth response 1)
- ABCA1 (ATP binding cassette subfamily A member 1)
- RPLP1 (ribosomal protein lateral stalk subunit P1)
- RAB27B (RAB27B, member RAS oncogene family)
- TMEM165 (transmembrane protein 165)
- CDCP1 (CUB domain containing protein 1)
- FTH1 (ferritin heavy chain 1)
- MRPS6 (mitochondrial ribosomal protein S6)
- HIF1A (hypoxia inducible factor 1 subunit alpha)
- ZEB2 (zinc finger E-box binding homeobox 2)
- RALA (RAS like proto-oncogene A)
- CLMP (CXADR like cell adhesion molecule)
- RASSF8 (Ras association domain family member 8)
- SNX9 (sorting nexin 9)
- ANK3 (ankyrin 3)
- AKAP13 (A-kinase anchoring protein 13)
- IFI6 (interferon alpha inducible protein 6)
- SOX4 (SRY-box transcription factor 4)
- RAB1A (RAB1A, member RAS oncogene family)
- MT2A (metallothionein 2A)
- VEGFA (vascular endothelial growth factor A)
- PRRX1 (paired related homeobox 1)
- CDH13 (cadherin 13)
- TMSB4X (thymosin beta 4 X-linked)
- RAP1B (RAP1B, member of RAS oncogene family)
- EIF1 (eukaryotic translation initiation factor 1)
- TPT1 (tumor protein, translationally-controlled 1)
- WSB1 (WD repeat and SOCS box containing 1)
- LMAN1 (lectin, mannose binding 1)
- ITGBL1 (integrin subunit beta like 1)
- MARCKS (myristoylated alanine rich protein kinase C substrate)
- GNAS (GNAS complex locus)
- BTG1 (BTG anti-proliferation factor 1)
- PTGS2 (prostaglandin-endoperoxide synthase 2)
- ERO1A (endoplasmic reticulum oxidoreductase 1 alpha)
- KTN1 (kinectin 1)
- KMT2C (lysine methyltransferase 2C)
- SEMA3A (semaphorin 3A)
- SCD (stearoyl-CoA desaturase)
- HLA-B (major histocompatibility complex, class I, B)
- IFITM3 (interferon induced transmembrane protein 3)
- ITGB3 (integrin subunit beta 3)
- RIOK3 (RIO kinase 3)
- SOS2 (SOS Ras/Rho guanine nucleotide exchange factor 2)
- PTGIS (prostaglandin I2 synthase)
- LOC112694756 (uncharaterized LOC112694756)
- MAP1B (microtubule associated protein 1B)
- NAV3 (neuron navigator 3)
- NRG1 (neuregulin 1)
- RABGEF1 (RAB guanine nucleotide exchange factor 1)
- SREBF2 (sterol regulatory element binding transcription factor 2)
- RAI14 (retinoic acid induced 14)
- ARL4C (ARF like GTPase 4C)
- RPL34 (ribosomal protein L34)
- GCC2 (GRIP and coiled-coil domain containing 2)
